Organism: Homo sapiens
Source: Harmonizome dataset CM4AI KOLF21J CRISPRi Gene Perturbation Atlas
Set type: gene perturbation
Association: gene-gene perturbation associations by differential expression of gene A following perturbation of gene B
Measurement: gene expression by RNA-seq

Increased expression (220):
TFAP4, PLEKHN1, LCN15, SULT1C2, SULT1A3, GCKR, REN, SCN3B, C1QTNF2, CHIT1, F3, PXDC1, LECT2, ASIC4, CYP3A43, PGM5, SRRM5, REM2, PPP1R37, WNK4, CPHXL, PDE6C, LDHD, CHADL, ABCC3,
BSND, NRAP, OR2AG2, SLC6A2, SLC5A9, ZNF816, PCDHB1, EPPIN, ZSCAN5B, IZUMO3, PTX3, TSGA13, UCP1, R3HDML, CD22, SPAG8, NWD1, EVPL, TMC8, VCX, CYP26A1, CIMAP2, OC90, MCOLN3, PBOV1,
GABRA4, MSC, C2orf80, PAX6, AIFM3, NUDT18, ANKRD42-DT, TASL, DNAI7, EPOP, H3-5, SLC7A10, AVPR1A, ALX1, FRG2C, SRGN, HJV, DUSP29, PPIAP39, IRF2-DT, C8orf90, C17orf113, CFAP97D2, GPR15LG, IHO1,
ACP4, TMEM225B, LMNTD1, ABCC11, IMPG1, AMBP, PCDHA2, SLC35D3, SCRG1, DNMT3L, TAS2R31, FPR3, NRN1, AKAP3, IL31RA, AXDND1, ABO, C15orf62, ASIC3, LGSN, BLNK, RGS22, CCR4, SLC9A2, CALCA,
ELF4, LMOD1, GSTT2B, DQX1, TESPA1, POF1B, KRT222, GFI1B, A3GALT2, NACA2, SPTBN5, PCDHGB1, CDH17, NT5C1B, GNG8, MAGEB17, KLHL6, HTR1B, SHISA8, PPP1R14D, ZFP92, PCDHGA2, DRD3, CDH10, SLC6A13,
PTPN22, SLCO2B1, ITGB3, KLF4, COL9A2, TRIM50, CTAGE9, PRSS54, MAPK11, CFI, GGA3, IL10RA, LY6G5C, TGM7, GJC2, AMDHD1, VWC2L, ARHGAP40, ANGPTL6, KLHDC1, FOXP3, APOL1, RNF222, AZIN2, VPREB3,
OTX1, PRAM1, GPR149, SLC25A34, LDLRAD2, INSL6, PATE2, ERVV-1, C11orf42, STON1, SMIM17, ZNF763, MDH1B, OTUD6B, GPBP1, NEK5, RNF217, AJUBA, TTF1, TF, EFCAB8, DUSP10, DZIP3, SLC17A6, BAHCC1,
TUBGCP3, ALMS1, TRPT1, SLC68A1, TMEM69, TRAPPC9, RAB17, RSU1, BUB1, HOOK2, HLA-E, TEX11, P2RY2, MMAB, CNNM2, VRTN, THADA, STEAP1, H2BC13, CIAPIN1, E2F2, POM121, SIVA1, ELAC2, NUDT21,
SMOX, LRRC9, GTF2A2, JUP, ZMYM3, STK36, DCLRE1A, CTBP2, DCX, UBE2F, SLC25A29, SORBS2, SNCG, MGA, ZNF266, COLGALT2, DCBLD2, TTPAL, PSMD3, KCNG1

Decreased expression (104):
CD160, HRK, TMEM184A, ARK2N, PSD4, DCST1, CD7, NALF2, TMEM229B, GPNMB, COX6B2, LGALS7B, GPR162, ZNF804B, THSD1, FNDC7, CIITA, SCN2A, CA7, RNH1, RAB24, ZNF324, FABP12, CRIP2, DPPA3,
BMP7, NOS3, BBS5, PEX12, P2RX5, GRAMD2A, SAMD3, ELMO3, NEIL1, TOGARAM2, CHST12, KLHL10, CDC42EP5, ADAM17, OR2F1, PGLYRP1, PNPLA2, CDH15, PRRT4, S1PR1, ANKRA2, GABRR1, NPNT, PABPC1L2A, NAGK,
CILP2, SPDYE16, ANP32A, ENPP4, ASIP, ECHDC1, RMC1, TRAPPC14, MYC, TDRP, UBE2E3, FADD, ALDH1A3, MMP19, LMO7, TIMM10B, CSNK1A1, GADD45B, ERP29, ARMC1, EIF3A, PAMR1, BFAR, NKD1, MAD2L1,
ACOT7, TMEM63C, OBSL1, RAB30, EYS, RAB19, SAXO2, GALNT11, TCF7L1, BMPER, SNRPN, PMP22, ALPK1, TSR3, NMRK2, OGDH, NOP10, WIPI2, B3GALT4, ZNF740, ILF3, EPC1, EIF3G, MRPS14, STK11IP,
ERI2, NSMAF, NUP37, CDC26

Gene list: MFAP3L
microfibrillar-associated protein 3-like.  (NCBI Entrez Gene Database, 9848)
